# CB-36-QH71_0.1uM

Organism: Homo sapiens
Source: Harmonizome dataset NIBR DRUG-seq U2OS MoA Box Gene Expression Profiles
Set type: drug perturbation
Association: gene-drug perturbation associations by differential expression of gene following drug perturbation
Measurement: gene expression by RNA-seq

Dose=0.1uM, 2-[5-[(E)-4-(diethylamino)-4-oxobut-2-en-2-yl]-2-phenoxyphenoxy]acetic acid (Novartis, 10500172)

Increased expression (10):
- PDIA4 (protein disulfide isomerase family A member 4)
- FKBP1A (FKBP prolyl isomerase 1A)
- RPS16 (ribosomal protein S16)
- SERP1 (stress associated endoplasmic reticulum protein 1)
- TPI1 (triosephosphate isomerase 1)
- ZNF90 (zinc finger protein 90)
- ATP5MC1 (ATP synthase membrane subunit c locus 1)
- PRAF2 (PRA1 domain family member 2)
- SF3B6 (splicing factor 3b subunit 6)
- TIMM8B (translocase of inner mitochondrial membrane 8 homolog B)

Decreased expression (7):
- PLXNB1 (plexin B1)
- RAB1A (RAB1A, member RAS oncogene family)
- SHMT1 (serine hydroxymethyltransferase 1)
- CAMK2N2 (calcium/calmodulin dependent protein kinase II inhibitor 2)
- SLC41A3 (solute carrier family 41 member 3)
- ACO1 (aconitase 1)
- CENPL (centromere protein L)

Link: https://pubchem.ncbi.nlm.nih.gov/compound/10500172
